Organism: Homo sapiens
Source: Harmonizome dataset Tahoe Therapeutics Tahoe 100M Perturbation Atlas
Set type: drug perturbation
Association: gene-drug perturbation associations by differential expression of gene following drug perturbation
Measurement: gene expression by RNA-seq

Increased expression (100):
SLC2A1 PCBP2 PLEC MYH9 NPM1 NKD1 PTPRN2 RPL3 MGAT5 RPS18 HSP90AB1 AKAP12 SEPTIN9 SCD HDAC4 EEF2 PTMA HNRNPA2B1 HPCAL1 ASAP2 KRT18 RPS12 AHNAK FLNB AGAP1
MACF1 HSPA8 NAV2 USP9X OSBPL3 CTNNA1 PTPRJ HSD17B12 ITGB4 AHRR SLC5A3 ARHGAP32 APP ENO1 ANKRD10 LPP WAC ITGA6 DNAJC5 FRMD5 HNRNPA1 KRT8 IPO7 KMT2C HUWE1
ATP13A3 EIF4G2 FMNL2 TRIO KDM6A HNRNPU CEMIP KRT5 VCL CORO1C CTNNB1 PPP6R3 RPS3 TEAD1 PPARG ANXA11 NR6A1 PPP1R15A CLIP2 ACTN1 NONO RPS7 RASA3 TIPARP ASPH
OSBPL10 ZFP36L1 MARCHF6 TAF1 MSN SQSTM1 SNRNP200 DDX5 YWHAE ADAM17 RPL37A MATR3 MED13L NCOR2 FLNA DYNC1H1 PPFIBP1 ANO1 HMGA1 MSI2 CHD4 NHSL1 PALS2 SMAD3 DIAPH1

Decreased expression (100):
- GAPDH (glyceraldehyde-3-phosphate dehydrogenase)
- ROBO2 (roundabout guidance receptor 2)
- PABPC1 (poly(A) binding protein cytoplasmic 1)
- TPT1 (tumor protein, translationally-controlled 1)
- GBE1 (1,4-alpha-glucan branching enzyme 1)
- MAML2 (mastermind like transcriptional coactivator 2)
- RPL35A (ribosomal protein L35a)
- TOP2A (DNA topoisomerase II alpha)
- AKAP9 (A-kinase anchoring protein 9)
- SEMA3A (semaphorin 3A)
- HSP90AA1 (heat shock protein 90 alpha family class A member 1)
- PFN1 (profilin 1)
- EGR1 (early growth response 1)
- ITPR2 (inositol 1,4,5-trisphosphate receptor type 2)
- OXR1 (oxidation resistance 1)
- RPS6 (ribosomal protein S6)
- BPTF (bromodomain PHD finger transcription factor)
- SMC4 (structural maintenance of chromosomes 4)
- PERP (p53 apoptosis effector related to PMP22)
- VIM (vimentin)
- P4HB (prolyl 4-hydroxylase subunit beta)
- TUBA1B (tubulin alpha 1b)
- CENPF (centromere protein F)
- PIBF1 (progesterone immunomodulatory binding factor 1)
- VDAC1 (voltage dependent anion channel 1)
- S100A10 (S100 calcium binding protein A10)
- MT2A (metallothionein 2A)
- ZBTB20 (zinc finger and BTB domain containing 20)
- ARF4 (ARF GTPase 4)
- ATRX (ATRX chromatin remodeler)
- RPS8 (ribosomal protein S8)
- PTPN14 (protein tyrosine phosphatase non-receptor type 14)
- FOXP1 (forkhead box P1)
- RPL7A (ribosomal protein L7a)
- P4HA1 (prolyl 4-hydroxylase subunit alpha 1)
- MORF4L2 (mortality factor 4 like 2)
- PROX1 (prospero homeobox 1)
- SLC38A2 (solute carrier family 38 member 2)
- RBPJ (recombination signal binding protein for immunoglobulin kappa J region)
- SERPINE1 (serpin family E member 1)
- RPLP0 (ribosomal protein lateral stalk subunit P0)
- TMSB10 (thymosin beta 10)
- SLC2A3 (solute carrier family 2 member 3)
- DIAPH3 (diaphanous related formin 3)
- RPL28 (ribosomal protein L28)
- RPS15 (ribosomal protein S15)
- GOLGB1 (golgin B1)
- DST (dystonin)
- CDKAL1 (CDKAL1 threonylcarbamoyladenosine tRNA methylthiotransferase)
- RPL8 (ribosomal protein L8)
- RPLP1 (ribosomal protein lateral stalk subunit P1)
- UTRN (utrophin)
- S100A9 (S100 calcium binding protein A9)
- RPL39 (ribosomal protein L39)
- MT1X (metallothionein 1X)
- RPS5 (ribosomal protein S5)
- ADGRL2 (adhesion G protein-coupled receptor L2)
- MAN1A1 (mannosidase alpha class 1A member 1)
- TAS2R14 (taste 2 receptor member 14)
- INTS6 (integrator complex subunit 6)
- PCM1 (pericentriolar material 1)
- POLR2A (RNA polymerase II subunit A)
- KHDRBS1 (KH RNA binding domain containing, signal transduction associated 1)
- WDFY2 (WD repeat and FYVE domain containing 2)
- NUCKS1 (nuclear casein kinase and cyclin dependent kinase substrate 1)
- GCC2 (GRIP and coiled-coil domain containing 2)
- ASPM (assembly factor for spindle microtubules)
- LGALS1 (galectin 1)
- DCAF7 (DDB1 and CUL4 associated factor 7)
- RPS16 (ribosomal protein S16)
- RPL27A (ribosomal protein L27a)
- RPS24 (ribosomal protein S24)
- ROCK2 (Rho associated coiled-coil containing protein kinase 2)
- MAP1LC3B (microtubule associated protein 1 light chain 3 beta)
- BMP5 (bone morphogenetic protein 5)
- PDIA3 (protein disulfide isomerase family A member 3)
- NIPBL (NIPBL cohesin loading factor)
- CHCHD2 (coiled-coil-helix-coiled-coil-helix domain containing 2)
- UBXN4 (UBX domain protein 4)
- RPL36A (ribosomal protein L36a)
- SVIL (supervillin)
- YWHAB (tyrosine 3-monooxygenase/tryptophan 5-monooxygenase activation protein beta)
- ROBO1 (roundabout guidance receptor 1)
- CBX3 (chromobox 3)
- RBMX (RNA binding motif protein X-linked)
- MYCBP2 (MYC binding protein 2)
- RPS21 (ribosomal protein S21)
- EMP1 (epithelial membrane protein 1)
- TBC1D23 (TBC1 domain family member 23)
- DYNC2I1 (dynein 2 intermediate chain 1)
- CCDC88A (coiled-coil and HOOK domain protein 88A)
- PPDPF (pancreatic progenitor cell differentiation and proliferation factor)
- EIF2S2 (eukaryotic translation initiation factor 2 subunit beta)
- KPNB1 (karyopherin subunit beta 1)
- KDM4C (lysine demethylase 4C)
- C6orf62 (chromosome 6 open reading frame 62)
- LOC102724023 (glutamine amidotransferase class 1 domain containing 3B)
- RPS25 (ribosomal protein S25)
- ZNF292 (zinc finger protein 292)
- BLZF1 (basic leucine zipper nuclear factor 1)

Set: Dapagliflozin ((2S)-1,2-propanediol, hydrate)_SW480
Dapagliflozin ((2S)-1,2-propanediol, hydrate) perturbation in SW480 cell line (Tahoe Therapeutics)
